Organism: Homo sapiens
Source: Enrichr library LINCS L1000 Chem Pert
Set type: genes differentially expressed after treatment with a drug or compound
Resource: https://clue.io/

Up-regulated or higher (75):
ABCB6 ABI2 ABR ACOX3 ACRV1 ADAM28 ADAMTS7 ADRA2A ALG12 APOE ARHGEF3 ATP11B ATP2C1 AVL9 BCR BZW2 CA4 CACNA2D2 CCHCR1 CCND1 CCND2 CDC14A CDK13 CEP68 CEP72
CEP76 DNAJC6 DSN1 DUSP6 DYRK1B EEF1D ENSA EPB41L1 EYA1 EZH1 FAM184A FAM53C FLNA FLT1 FRZB FSCN1 GMCL1 GRK6 HESX1 HIGD1B HLF IL22RA1 JPT2 KCNMA1 KIAA0753
KRT10 MACROH2A1 MIA2 PATJ PDE4DIP PPIB PTGDR PTGES PTMA RASGRF1 SRC STAT1 TGFB2 TMEM97 TRAK2 TRAPPC3 XBP1 XK ZNF329 ZNF443 ZNF512B ZNF821 ZNF83 ZNF862 ZNF91

Down-regulated or lower (44):
ABCE1, ABCG1, ADSL, ANGEL2, AQP8, ARID3B, ATG3, ATXN7L1, CACNB1, CASP1, CCL5, CDC42BPA, CLEC7A, CLIP1, CNOT4, COLQ, COMT, CSF2RA, DBP, DHRS12, DNAH17, DVL1, EHMT1, EIF5A, ESRRA,
FBLN1, GMFB, GNAI2, IGFBP1, ILK, MCTP1, NHLRC2, OLFML2B, PLCB3, POLB, PRB1, PRDX6, PSMA7, RAB11B, SPP1, TLE1, TMEM109, TSPAN6, ZNF287

Gene list: CPC003 VCAP 24H-fluprostenol-10.0
